blebbistatin-837
Homo sapiens, Harmonizome dataset CMAP Signatures of Differentially Expressed Genes for Small Molecules

Set type: small molecule perturbation
Association: gene-small molecule associations by differential expression of gene following small molecule perturbation
Measurement: gene expression by microarray

Increased expression (99):
GABBR2 CCDC170 ETNK2 FLT4 AHCYL2 LPAR4 CD52 RABGAP1L TFF2 KCNS1 PADI1 KLHL24 FBXW12 ATG13 HMOX1 TRIP11 SIM2 NCR2 GRM8 SLC38A7 KCTD12 IRS2 MAP7D3 ATPAF2 CALML3
LOC57399 B9D2 NF1 ELOA2 PRB1 TRAIP PIK3CD TNFSF10 EDRF1 ZNF43 DOCK6 GTF3C5 CRELD1 TMPRSS4 FAXDC2 STYK1 CACYBP RPS3A ZSCAN32 C14orf93 ATF3 MARS1 RTEL1 DDX17 IPO8
FER1L4 LIMK2 ENPP4 DMWD MTARC2 ARHGAP26 CEP164 RETREG1 NLGN1 ERC1 SAPCD1 RGS12 DRD1 PROS1 TMT1A ZNF219 ADAM3A TMPRSS3 LIG4 TAF1C KLF9 DCN PLAAT2 SHB SLC24A1
ORC5 ZBTB43 APLP1 SLC7A11 AFDN CALCOCO1 GRK2 MMP19 CLDN15 IQCK ADAM22 TNFAIP3 RBM5 ABCA12 ABHD3 IRF6 BICD1 SLC12A6 PLK4 ZNF253 ST3GAL5 RUFY2 NAG18 GSAP

Decreased expression (96):
- FKBP14 (FKBP prolyl isomerase 14)
- SNORA21 (small nucleolar RNA, H/ACA box 21)
- WWC2 (WW and C2 domain containing 2)
- MIS18BP1 (MIS18 binding protein 1)
- RAD54L2 (RAD54 like 2)
- SGTA (small glutamine rich tetratricopeptide repeat co-chaperone alpha)
- MED15 (mediator complex subunit 15)
- PGM1 (phosphoglucomutase 1)
- SYBU (syntabulin)
- ZNF592 (zinc finger protein 592)
- DNAL4 (dynein axonemal light chain 4)
- C1orf115 (chromosome 1 open reading frame 115)
- RAB33B (RAB33B, member RAS oncogene family)
- ZNF428 (zinc finger protein 428)
- ZNF329 (zinc finger protein 329)
- ACTN4 (actinin alpha 4)
- ZNF324 (zinc finger protein 324)
- ZBED1 (zinc finger BED-type containing 1)
- TMEM38B (transmembrane protein 38B)
- SLC36A1 (solute carrier family 36 member 1)
- USP6NL (USP6 N-terminal like)
- ATP13A2 (ATPase cation transporting 13A2)
- L2HGDH (L-2-hydroxyglutarate dehydrogenase)
- BICRA (BRD4 interacting chromatin remodeling complex associated protein)
- XAB2 (XPA binding protein 2)
- EHBP1L1 (EH domain binding protein 1 like 1)
- SLC31A2 (solute carrier family 31 member 2)
- GALT (galactose-1-phosphate uridylyltransferase)
- INHBB (inhibin subunit beta B)
- NBEAL2 (neurobeachin like 2)
- NLRX1 (NLR family member X1)
- HLA-J (major histocompatibility complex, class I, J (pseudogene))
- NPY5R (neuropeptide Y receptor Y5)
- FICD (FIC domain protein adenylyltransferase)
- CCN1 (cellular communication network factor 1)
- DNALI1 (dynein axonemal light intermediate chain 1)
- C21orf91 (chromosome 21 open reading frame 91)
- CEP97 (centrosomal protein 97)
- DLST (dihydrolipoamide S-succinyltransferase)
- TRIM25 (tripartite motif containing 25)
- MVD (mevalonate diphosphate decarboxylase)
- ACAD8 (acyl-CoA dehydrogenase family member 8)
- RAC3 (Rac family small GTPase 3)
- NKAIN1 (sodium/potassium transporting ATPase interacting 1)
- TNRC6B (trinucleotide repeat containing adaptor 6B)
- HPSE (heparanase)
- PRKAB2 (protein kinase AMP-activated non-catalytic subunit beta 2)
- PRKX (protein kinase cAMP-dependent X-linked catalytic subunit)
- NECAP2 (NECAP endocytosis associated 2)
- WDR76 (WD repeat domain 76)
- GAR1 (GAR1 ribonucleoprotein)
- VCPIP1 (valosin containing protein interacting protein 1)
- SMAD7 (SMAD family member 7)
- RAD54L (RAD54 like)
- PTTG3P (pituitary tumor-transforming 3, pseudogene)
- TFAP4 (transcription factor AP-4)
- IRF2BP1 (interferon regulatory factor 2 binding protein 1)
- KRT15 (keratin 15)
- GUF1 (GTP binding elongation factor GUF1)
- IREB2 (iron responsive element binding protein 2)
- IFNAR2 (interferon alpha and beta receptor subunit 2)
- ZNF580 (zinc finger protein 580)
- PARP16 (poly(ADP-ribose) polymerase family member 16)
- PRR7 (proline rich 7, synaptic)
- TMEM109 (transmembrane protein 109)
- ACADSB (acyl-CoA dehydrogenase short/branched chain)
- FRS2 (fibroblast growth factor receptor substrate 2)
- MMACHC (metabolism of cobalamin associated C)
- TSPYL2 (TSPY like 2)
- WDR25 (WD repeat domain 25)
- CPPED1 (calcineurin like phosphoesterase domain containing 1)
- AGO3 (argonaute RISC catalytic component 3)
- ZNF668 (zinc finger protein 668)
- THOP1 (thimet oligopeptidase 1)
- MATK (megakaryocyte-associated tyrosine kinase)
- REEP4 (receptor accessory protein 4)
- TICAM1 (TIR domain containing adaptor molecule 1)
- APIP (APAF1 interacting protein)
- HTR1E (5-hydroxytryptamine receptor 1E)
- PLA2G15 (phospholipase A2 group XV)
- TAGLN (transgelin)
- AEN (apoptosis enhancing nuclease)
- SEC22A (SEC22 homolog A, vesicle trafficking protein)
- PIGN (phosphatidylinositol glycan anchor biosynthesis class N)
- CEP72 (centrosomal protein 72)
- ARHGEF10L (Rho guanine nucleotide exchange factor 10 like)
- CIAO3 (cytosolic iron-sulfur assembly component 3)
- MMP15 (matrix metallopeptidase 15)
- ACTR3B (actin related protein 3B)
- DCP1A (decapping mRNA 1A)
- ZNF408 (zinc finger protein 408)
- ZNF813 (zinc finger protein 813)
- MGAT1 (alpha-1,3-mannosyl-glycoprotein 2-beta-N-acetylglucosaminyltransferase)
- MAP6D1 (MAP6 domain containing 1)
- ELOVL4 (ELOVL fatty acid elongase 4)
- PRICKLE3 (prickle planar cell polarity protein 3)
